Organism: Homo sapiens
Source: Enrichr library LINCS L1000 Chem Pert
Set type: genes differentially expressed after treatment with a drug or compound
Resource: https://clue.io/

Up-regulated or higher (45):
- SLC38A1 (solute carrier family 38 member 1)
- PRUNE2 (prune homolog 2 with BCH domain)
- SOBP (sine oculis binding protein homolog)
- ADRB2 (adrenoceptor beta 2)
- CD24 (CD24 molecule)
- ACKR3 (atypical chemokine receptor 3)
- PLK2 (polo like kinase 2)
- CREB1 (cAMP responsive element binding protein 1)
- MN1 (MN1 proto-oncogene, transcriptional regulator)
- SPON2 (spondin 2)
- ID3 (inhibitor of DNA binding 3)
- TPR (translocated promoter region, nuclear basket protein)
- TNFRSF11B (TNF receptor superfamily member 11b)
- PDCD6 (programmed cell death 6)
- ITM2A (integral membrane protein 2A)
- PENK (proenkephalin)
- PCCB (propionyl-CoA carboxylase subunit beta)
- MFAP5 (microfibril associated protein 5)
- PROM1 (prominin 1)
- LGALS3 (galectin 3)
- DLK1 (delta like non-canonical Notch ligand 1)
- MAN1A1 (mannosidase alpha class 1A member 1)
- NOS3 (nitric oxide synthase 3)
- FXYD6 (FXYD domain containing ion transport regulator 6)
- TPPP3 (tubulin polymerization promoting protein family member 3)
- NGRN (neugrin, neurite outgrowth associated)
- KLF4 (KLF transcription factor 4)
- ALDH2 (aldehyde dehydrogenase 2 family member)
- PAX6 (paired box 6)
- FGB (fibrinogen beta chain)
- MARCHF6 (membrane associated ring-CH-type finger 6)
- APOD (apolipoprotein D)
- IGFBP3 (insulin like growth factor binding protein 3)
- ZBTB18 (zinc finger and BTB domain containing 18)
- SETD5 (SET domain containing 5)
- SERPINB2 (serpin family B member 2)
- SCG5 (secretogranin V)
- DPT (dermatopontin)
- CD44 (CD44 molecule (IN blood group))
- HSPA1A (heat shock protein family A (Hsp70) member 1A)
- AKR1C2 (aldo-keto reductase family 1 member C2)
- GOLGA8A (golgin A8 family member A)
- CHMP4A (charged multivesicular body protein 4A)
- PLAGL1 (PLAG1 like zinc finger 1)
- ZFP36L1 (ZFP36 like 1 zinc finger CCCH-type)

Down-regulated or lower (52):
PTX3, SCGB2A2, DDX10, LOXL2, SCD, ERAP2, COL5A2, EMP2, WNT5A, HOXB7, RARRES1, IDI1, PLAT, RAC2, PHGDH, CYP51A1, TFAP2C, MARCKSL1, MSMO1, HOXB6, FADS2, DTX4, FLNB, FDPS, JCHAIN,
DHRS9, DHCR24, HPGD, CD59, LDLR, IGL, FDFT1, SPP1, PRSS23, GATA3, HMGCS1, DHCR7, CDH11, FADS1, HOXC6, CNN3, NEDD9, INSIG1, COL11A1, VCAM1, CCNA2, NAT1, PLS3, BUB1, DHRS2,
AURKA, BIRC5

Gene set: LJP006 HME1 24H-QL-XII-47-0.12
